Organism: Homo sapiens
Source: Harmonizome dataset CMAP Signatures of Differentially Expressed Genes for Small Molecules
Set type: small molecule perturbation
Association: gene-small molecule associations by differential expression of gene following small molecule perturbation
Measurement: gene expression by microarray

Increased expression (98):
- ABCF2 (ATP binding cassette subfamily F member 2)
- ADAMTS5 (ADAM metallopeptidase with thrombospondin type 1 motif 5)
- ALDH1L1 (aldehyde dehydrogenase 1 family member L1)
- AP4S1 (adaptor related protein complex 4 subunit sigma 1)
- ARHGAP10 (Rho GTPase activating protein 10)
- ATF6B (activating transcription factor 6 beta)
- ATP6V0A1 (ATPase H+ transporting V0 subunit a1)
- ATP8B2 (ATPase phospholipid transporting 8B2)
- ATXN3 (ataxin 3)
- B9D1 (B9 domain containing 1)
- CABP2 (calcium binding protein 2)
- CAMKMT (calmodulin-lysine N-methyltransferase)
- CAP2 (cyclase associated actin cytoskeleton regulatory protein 2)
- CC2D1A (coiled-coil and C2 domain containing 1A)
- CD300C (CD300c molecule)
- CDH10 (cadherin 10)
- CDH8 (cadherin 8)
- CFL1 (cofilin 1)
- CROT (carnitine O-octanoyltransferase)
- DNAJA4 (DnaJ heat shock protein family (Hsp40) member A4)
- DNAJB12 (DnaJ heat shock protein family (Hsp40) member B12)
- DSTYK (dual serine/threonine and tyrosine protein kinase)
- DTX2P1-UPK3BP1-PMS2P11 (DTX2P1-UPK3BP1-PMS2P11 readthrough, transcribed pseudogene)
- E2F4 (E2F transcription factor 4)
- ELP6 (elongator acetyltransferase complex subunit 6)
- EML3 (EMAP like 3)
- ENC1 (ectodermal-neural cortex 1)
- EPHB6 (EPH receptor B6)
- ERN2 (endoplasmic reticulum to nucleus signaling 2)
- F5 (coagulation factor V)
- FKBP5 (FKBP prolyl isomerase 5)
- FOLR1 (folate receptor alpha)
- FXYD3 (FXYD domain containing ion transport regulator 3)
- FZR1 (fizzy and cell division cycle 20 related 1)
- GAD2 (glutamate decarboxylase 2)
- GSTCD (glutathione S-transferase C-terminal domain containing)
- GSTM1 (glutathione S-transferase mu 1)
- HAAO (3-hydroxyanthranilate 3,4-dioxygenase)
- HMGA2 (high mobility group AT-hook 2)
- ICAM2 (intercellular adhesion molecule 2)
- IGHG1 (immunoglobulin heavy constant gamma 1 (G1m marker))
- IL12RB1 (interleukin 12 receptor subunit beta 1)
- KCNA3 (potassium voltage-gated channel subfamily A member 3)
- KLF12 (KLF transcription factor 12)
- KMO (kynurenine 3-monooxygenase)
- LAT2 (linker for activation of T cells family member 2)
- LILRB1 (leukocyte immunoglobulin like receptor B1)
- LOC729164
- LPAR2 (lysophosphatidic acid receptor 2)
- LPCAT3 (lysophosphatidylcholine acyltransferase 3)
- MAN1C1 (mannosidase alpha class 1C member 1)
- MAP2K7 (mitogen-activated protein kinase kinase 7)
- MARK4 (microtubule affinity regulating kinase 4)
- MMP19 (matrix metallopeptidase 19)
- MRTFA (myocardin related transcription factor A)
- MYH14 (myosin heavy chain 14)
- NCOA2 (nuclear receptor coactivator 2)
- NFKBIB (NFKB inhibitor beta)
- NR6A1 (nuclear receptor subfamily 6 group A member 1)
- PAPPA2 (pappalysin 2)
- PDE4DIP (phosphodiesterase 4D interacting protein)
- PECR (peroxisomal trans-2-enoyl-CoA reductase)
- PHKA2 (phosphorylase kinase regulatory subunit alpha 2)
- PHLDA1 (pleckstrin homology like domain family A member 1)
- PLEKHF1 (pleckstrin homology and FYVE domain containing 1)
- POM121 (POM121 transmembrane nucleoporin)
- PRDX2 (peroxiredoxin 2)
- RAB3IL1 (RAB3A interacting protein like 1)
- RAP1GAP (RAP1 GTPase activating protein)
- RBFOX2 (RNA binding fox-1 homolog 2)
- RBM5 (RNA binding motif protein 5)
- RPS4Y1 (ribosomal protein S4 Y-linked 1)
- RREB1 (ras responsive element binding protein 1)
- SFTPC (surfactant protein C)
- SIRT3 (sirtuin 3)
- SLC12A2 (solute carrier family 12 member 2)
- SLC35A2 (solute carrier family 35 member A2)
- SLC39A9 (solute carrier family 39 member 9)
- SLCO4C1 (solute carrier organic anion transporter family member 4C1)
- SNAI2 (snail family transcriptional repressor 2)
- SP140 (SP140 nuclear body protein)
- SPINT1 (serine peptidase inhibitor, Kunitz type 1)
- SPN (sialophorin)
- STS (steroid sulfatase)
- SUGP1 (SURP and G-patch domain containing 1)
- SWAP70 (switching B cell complex subunit SWAP70)
- SYDE1 (synapse defective Rho GTPase activating protein 1)
- TBCD (tubulin folding cofactor D)
- TCF4 (transcription factor 4)
- TJAP1 (tight junction associated protein 1)
- TRD (T cell receptor delta locus)
- TSR3 (TSR3 ribosome maturation factor)
- UBE2NL (ubiquitin conjugating enzyme E2 N like (gene/pseudogene))
- USF2 (upstream transcription factor 2, c-fos interacting)
- VN1R1 (vomeronasal 1 receptor 1)
- VPS37C (VPS37C subunit of ESCRT-I)
- ZFHX2 (zinc finger homeobox 2)
- ZNF668 (zinc finger protein 668)

Decreased expression (99):
PTRH2, TCTA, PCMTD2, ANXA3, INPP5E, OLR1, KIAA0586, PHC1, THAP11, GTF2H2B, ANKRD46, CNPY3, RAB5C, DHTKD1, MPDU1, KMT5B, ATG2A, CRTAP, MTERF1, PDK1, MECR, GPR65, GTF3C3, PYGB, LMAN2L,
MAP1S, IMPACT, RELB, PANK4, HINFP, DHRS9, SCYL2, NPM3, CTDP1, SAMD9, ZNF654, MAPK3, CRIP1, MINPP1, ZMAT5, METTL8, UEVLD, PHACTR4, AIRIM, IFI35, CENPQ, LMAN1, SNHG20, ZDHHC24, MAN2C1,
OSGEPL1, KIF23, CCL20, MBIP, ETV6, TRPC4AP, IFIT2, FPGS, TYW2, TLR4, KPNA4, ZNF268, KMT5A, CAPN15, SNORA21, SLC39A7, IMPDH1, CINP, ADPRM, GTF3C4, AMIGO2, PES1, QPCT, DDX54, OCEL1,
UBQLN4, CHST12, NHERF1, SEC31B, H2BC9, DNASE1L1, REV3L, CIAO3, CDT1, POR, HLA-J, NABP2, CENPT, ALPK1, SNHG3, NDUFAF7, CTNNBL1, CEL, JUNB, RRP9, IL18, MTERF4, DKK2, BPGM

Gene set: sulfaphenazole-1836
